Organism: Homo sapiens
Source: Harmonizome dataset Carcinogenome Chemical Perturbation Carcinogenicity Signatures
Set type: small molecule perturbation
Association: gene-small molecule perturbation associations by differential expression of gene following small molecule perturbation
Measurement: gene expression by L1000 assay

Increased expression (23):
PRR15L DCUN1D4 KCNK1 BACE2 CHMP6 IDE HLA-DMA TBC1D31 BPHL VGLL4 NOL3 PPP1R13B RFNG COPS7A MAP3K2 LCE2B CEBPZ BAX RCOR3 ZNF273 TLR4 LORICRIN KRT2

Decreased expression (27):
PPP2R3C MTA1 CNDP2 CCNB1 ADI1 ZW10 PLK1 PGAM4 TUBB6 TNFRSF21 GDF15 PKIG ZDHHC6 AKR7A2 TRIB3 EGF GNAS CCNB2 ATP6V0B SCAND1 YME1L1 CAB39 TM9SF3 MAP4K4 TARBP1
PCNA ILK

Gene list: CRCGN013_HEPG2_24H:P07
nickel (ii) sulfate hexahydrate 19.8 um perturbation at 24 h in HEPG2 (Carcinogenome)
